Experiment: linc1382 experiment 87
Species: Mus musculus
Database: LncRNA2Target, expression changes after lncRNA knockdown or overexpression

Genes that go up (2112):
Tcl1b2, Ctse, Mzb1, Or7g34, Ccbe1, Cnga2, Chst15, Hoxa5, Grem2, Ppp2r2b, Or6z1, Cd200r3, Gm17014, Heyl, Vwc2l, Cpxm2, Ldhc, Hpca, Slc23a3, Lmx1b, Vmn1r218, Cpb2, Ttc28, Lyl1, Hnmt,
Scg3, Tcstv3, Pde6b, Adamts8, Gdf7, Irf5, Dnah10, Wdcp, Vmn1r237, Evx1, Vstm5, Slc36a1, Cybb, Spint4, Or10j3, Tnxb, C4b, Cacnb2, Stra6l, Cd300c2, Tespa1, Prg4, Mcoln2, Rel, Sva,
Ttll3, Fezf1, Treml1, C5ar2, Ptger1, Gabarap, Cd99l2, Lcn8, Gm3474, Muc20, Adgrg3, Ccdc175, Pilrb1, C4a, Tchhl1, Or5ac25, Ebf2, Wfdc1, Hoxd13, 1700008P02Rik, Gm19303, Agr3, Gsx2, Gm5897, Tmem255a,
Ovgp1, C1qa, Cebpa, Kcnq1, Tbc1d8b, Wdr95, 4933405L10Rik, Atoh7, Rarres2, Gxylt1, Acan, Ifi207, Cst9, Adcy8, Csdc2, Hao1, Atf7, Tslp, Slc41a2, Plekha6, Pierce1, Sla, Fsip1, Mycs, Nek7,
Pcdhb17, Tmem217, Ntn3, Btbd16, E330032C10Rik, Pxt1, Klra16, Or2d4, Apob, Cdk6, Tulp1, Ggcx, Brd10, Asprv1, Slc9a2, Atp6v1e2, Gprc6a, Or2ad1, Hoxa10, Rtl8c, Cxcr2, Tmtc3, F830010H11Rik, Flrt2, Myh11,
Pdcd1, Lipe, Hrh2, Or6c202, Or1n1, Nrip2, Msh5, Hand1, 4930503E14Rik, 4930513O06Rik, Cox6a2, Cpne7, Itih4, Frmpd3, Gpr83, Otof, Trpm6, Ano4, Ckmt2, Cacnb4, Hrh3, Akr1c21, Cryga, Dnaaf6, Isl2,
Tex26, Or2aa1, Artn, Lrrc18, Spaca7, Ash1l, Fndc9, Marco, Msantd1, Morn5, Zfpm2, Slc2a10, Sgms2, Lpxn, Stoml3, Col9a1, Rgs13, Tyrobp, Maml2, Lgr5, Krtap13-20, Mat1a, Endou, Gm20747, Pax3,
Oas3, H1f4, Oas1b, Abca9, Scml2, Zp3r, Atrx, Flrt3, Cdh8, Kcnh8, Polq, Pllp, Gem, Sgcg, Or8b53, Slamf9, Fam24a, Hoxa2, Plcxd2, Myo16, Crabp2, Kcnt1, Krtap15-1, Siglec1, Bpifb1,
Myo5c, Aldh1l2, Sprr1b, Oas2, Myot, Myo15b, Rarb, Csgalnact1, Actl11, Mbd3l1, Cd53, Gpr88, Cd36, Or4k45, Ttbk1, Sorbs2, Tpcn1, AW552889, Cbln3, Ccl6, Ptpn4, Or5b98, Eea1, Sofu1, Slc60a1,
Spmip4, Dynlrb2, Hapln4, Muc1, Ankrd1, Pcp4, Or4c35, Sash3, Hc, 4933432I09Rik, P2ry12, Nkx2-9, Nkg7, Baiap2l1, Grid1, Elf4, Pcdhb15, Tdo2, 1700016B15Rik, 1500004A13Rik, Dlgap4, Perm1, Mtag2, Dock7, Uty,
Tgfbr1, Or6c88, Ankrd52, Or13a26, Ctrc, Vnn1, Tdpoz9, Fstl5, Gsta1, Ppfia2, Plekhs1, Flg, Hr, Or4c11, Chrm3, Tsc22d2, 4933402J07Rik, 4930590J08Rik, B630019K06Rik, Gpr141b, Or4c58, Sox9, Zfp189, 4930583I09Rik, D2hgdh,
Plaat5, 4930595L18Rik, Plxna2, Krtap8-1, Glyat, D730050B12Rik, 1700049E17Rik1, Klk1b3, Obi1, Sycp1, Foxe3, Chst2, Fibin, Astn2, Ifitm6, Heph, Chrm4, Pdlim4, Asb14, Msantd5f1, Zc3h3, F12, Msx2, Cmbl, Phf20l1,
9630010G10Rik, Tbx6, Katnal2, Gp9, Rbfox1, Jph1, S100a10, Megf10, Jchain, Pramel1, 4921527H02Rik, Apoc2, Mrtfb, Lrrc4, Or9r3, Clic3, Pax9, Npm2, Cfap161, Vmn1r85, Fancf, Myo9a, Reg3g, Fabp1, Gltd3,
Pcdhb20, Crispld2, 1700088E04Rik, Gan, Gm6812, Defb11, Ccl24, Ppp1r3a, Lrba, Micu3, Ssty1, Pglyrp1, Palmd, Ctnnd2, Vmn1r53, Tc2n, Trip11, Zfp451, Tm4sf4, B4galt1, Cdh5, Smim45, Ptger4, Gsdma2, Or9g4b,
Gabpb2, Disc1, Fgf14, Gdf9, Lrrc51, Cdkl1, 1700113H08Rik, Nkpd1, Lhx9, Gucy1a1, Tcstv1a, Ca5a, Synpr, Prop1, Foxl2, A230072E10Rik, Il1a, 1700024J04Rik, Cep170, Klrc3, 1700125G22Rik, Or4c3d, Defa-rs12, Col4a5, Defb22,
Gm9767, Pcdha4, Or4a15, Dnah17, Lilrb4a, Sh3rf3, Ang3, Smpd1, Gp2, 9430099H24Rik, Or6z7, Slc9a6, Itgb2l, Wfdc5, Gzmk, Ceacam18, Nod2, Krt82, Grik1, Ttll13, Zfp972, D130061D10Rik, Or4c122, Cgas, Mmp21,
Krtap5-2, Sdk1, Kcnj16, Ston1, Gm8630, Acox2, Cngb1, Tbx21, Cib3, 6430548M08Rik, Gsg1l, Ms4a3, Gpr171, Or2a5, Dpy19l4, Ch25h, Agap2, Pcdh17, Krt34, Zfp458, 2310079G19Rik, Magea13, Rfng, Prl7d1, Rnf32,
Cahm, Npy2r, Adipoq, Il1r2, Dbh, Strc, Fap, Hyal3, 1600027J07Rik, Pde3b, St8sia4, Ephb2, Zfp788, Hoxd4, 4930474M22Rik, Csta1, Dmkn, Or4l15, Iqcf5, Chrna3, Ppp1r18os, S100a3, Dlg2, Gng8, Ugt3a2,
Vmn1r211, Ptpro, Insc, Xlr, Fam53b, 9130004C02Rik, Defb41, Kcnk4, Ecrg4, Smoc2, Gt(ROSA)26Sor, Nmu, Atxn7, Abcd2, Cabp5, Csf2rb2, Dach1, Bhlhe41, A730056A06Rik, Tmprss2, 3110049I03Rik, Vmn1r21, Tff1, Hmx2, Fxyd1,
Or6c213, Ifnb1, Rab37, Asic2, Ildr2, Fras1, Dnaaf11, Or5p1, Mctp1, 9030405F24Rik, Ptprz1, D630045J12Rik, Myrf, C1qb, Adam6b, Or5p63, Cdh20, Kcne5, Wap, Or2ah1, Lhx5, Ctsd, Lin7b, Snora69, Or4p23,
Gc, Psg27, Fam186b, Ednrb, Gp5, Ube2ql1, Acp3, Brsk2, Opn1mw, Mrc1, Trdn, Cd93, Klrk1, Cyp2a12, Rims4, Prss21, Tshz3, Zscan29, Tnfrsf11b, Stk32a, Gm9975, Ebf3, Nlrp14, Clvs2, Or52w1,
Ccdc54, Rasgrf2, Zbtb33, Gpr173, Cypt3, Cacna1d, Or4x13, Adh7, D17H6S53E, Igfbp1, Six3, Akap5, Cxcr6, C530005A16Rik, Acr, Peli3, Dclk1, Isx, Dsg3, 1810009N02Rik, Rxfp1, Bmi1, Fcgr3, Lbp, A730008H23Rik,
A830018L16Rik, Gm6644, Akap4, Ctss, Or8b4, Zfp800, Themis, 5330411O13Rik, Cetn4, Trpc3, Dock8, Clic5, Krtap2-4, Prss34, Cyp2a4, Or5af1, Or10z1, Serpina9, Cldn17, Gm4532, Cnnm2, Prl8a8, Mindy4, Or3a1, Col15a1,
Brinp1, Trib2, Cnot6l, 1700003G18Rik, Slc25a27, Adam26a, Hs1bp3, Slc23a1, Or6e1, Layn, C1qtnf7, Mageb1, Lcp1, Gm9757, Gm11346, Or12d14-ps1, Glipr1l1, Mir124-2hg, Phxr1, Lrrn1, Sh3pxd2b, Klhl30, Omd, D430006K04, 4930408K08Rik,
Shbg, Armc7, Tbx10, Mrln, AW112010, Or2at1, Or5t7, Rnf38, Ugt2b37, Rsph14, Serpina12, Arhgef37, Upk1a, Gm17529, Pax1, Robo3, Terb1, Or1j14, Lyzl4, Shprh, Chst4, Or8k22, Or10ag58, Cnn2, Zhx3,
Olfml3, Caly, Ptprd, Inka1, Brwd3, Nfkbil1, Atp8b1, Fbxo16, 6530406A20Rik, Ambn, 9630030I15Rik, Cnr2, 8430432A02Rik, Mab21l3, Inmt, Abhd15, Egr3, Abca8b, Cdh6, Csta2, Cyp2b9, 4930453L07Rik, 1700048O20Rik, Hgf, Dnah7b,
Atp1a1, Semp2l1, Emc7, Ptger2, Abcg5, Ppp2r3a, Ptgir, Sobp, Zfp386, Taf4b, Kcns3, Sorcs2, 9630003H22Rik, Sycp2, Pinlyp, Lao1, Or2y1g, Clmn, Tmprss15, Clstn2, Or8g24, Kdm5d, Ambp, Slc8a1, Rhoh,
Or4p18, Gpr183, Onecut1, Mid2, Serpina7, Cdx1, F11, Atp2b2, Atoh8, Or8j3, Zdhhc14, Syn3, Cyp1a1, 8030450B20Rik, Adcy10, Chct1, Kcnj9, Cd247, Nup50l, Adamts10, Slc6a17, AU022855, Wnt2, Slfn2, Kcnc1,
Celsr2, Jazf1, Vipr2, Ccl9, F5, Stxbp5, Serpinb1c, 2410039M03Rik, Gimap1, 9430034F23Rik, Syne3, Ldhal6b, Cyria, Gfi1, Ttll7, Pla2g2e, Prr27, Fa2h, Adcy2, 4932429P19Rik, Prss30, Il4, Il25, Arr3, Foxo3,
5830428M24Rik, Rgs18, Jhy, Spo11, Nlrp4e, Cpa6, Magix, Or51a43, Slc6a12, D030025P21Rik, Gsdma, Slc25a34, Serpina3c, Pkp1, Krtap6-7, Tmem269, Oaz3, Or9m1b, 5033423K11Rik, Hoxb13, Kif26b, Rfx4, Klra12, 4930581F22Rik, Csmd1,
Sh2d1a, Zfp235, 2600006K01Rik, BB085087, Scara5, Neto2, Dcc, Atp4a, Spmap2, 2210016H18Rik, Zscan30, Fgf2, Bcl2a1b, Ceacam2, Chia1, Ccdc184, Ccdc70, Xist, Or1j21, Sln, Or10d5, Or4a2, Pax7, Mir9-3hg, Fyn,
Mmp12, Tcp11x2, Prkg1, Ugt2b34, Aldh8a1, Serpina1f, Nbeal2, Pnma8a, Cfap70, Ago3, 9630033C03Rik, Or4d10c, Doc2b, Gm5622, 4930401C15Rik, Dusp15, Mtarc1, Mecom, Ms4a1, Txndc2, Elovl2, 9530002B09Rik, Chrng, Hand2, Clec4d,
Col11a2, Hoxd3, Hp, Pcdhb14, 5830405M20Rik, Or6c74, Dact2, Ncoa2, Trem2, Zbed3, Rspo3, Cpne6, Alpk2, 1700080G18Rik, Cd80, Tsga8, Lacc1, Atad3aos, Afp, 4933427E11Rik, Ceacam5, Krt5, Enpep, Or6c217, Or52h2,
2900016J10Rik, Tifa, Lhfpl5, Has2, Wdr87, Kdr, Or5ac20, Serpina3k, Cacng1, Art2b, Epha3, Rbm41, Frmd3, 4931402G19Rik, Fgf6, Serpina3b, Tex36, Fam3b, Slitrk1, Ptpn22, Sostdc1, Krt80, Ott, Gm16707, Hoxc10,
C030014L02, 4930452L12Rik, Pgap1, F7, Atrn, Foxf1, Pou2f2, 6030487A22Rik, Cep128, Or8g27, Atp8a2, Defb13, Krtap13-22, Gjb1, Exoc3l2, Myl1, Npb, 1810062G17Rik, Scel, Wdr81, Lama2, Hhip, Itprid1, Rab43, Pcmtd2,
Or9s15, Arhgef19, Pde10a, Edn2, Frk, 9130002K18Rik, Sec14l3, Or8i2, Fer1l4, Cdh16, 4930447A16Rik, C130057N11Rik, Or2ag20, Igfbp5, Gdap1, Or1r1, Hormad1, Tenm2, Gm2824, D430041D05Rik, Upp1, Bnip5, Or13c7, Majin, Idi2,
Atxn1, 5330430B06Rik, Ptpdc1, Ankrd23, Drd4, Plcb1, Fyb1, Rapsn, Scn2b, Syt1, Tril, Foxi2, Lrrc72, Syn2, Slfn5, Runx3, Zfp467, Or12d13, Aox1, Slc46a2, Fbxl21, C630043F03Rik, Insrr, Ly6g5c, Rhov,
Neurog3, Usp26, Lcn2, Gpr20, Ube2q2l, Hcls1, Cep85l, Tagln, Kctd16, Cyp2c55, 8030498B09Rik, Ar, Slc4a1, Or5v1b, Or1e31, Sytl2, H2al2a, 4930483J18Rik, Tnfrsf18, Syt12, Vmn1r67, Pak3, Syt8, Atp11c, Ankmy1,
Slc22a6, Gm4151, Or4c123, 4933439C10Rik, Rftn2, Scube1, Lrrn2, Mir100hg, Slco1c1, Mixl1, Tfeb, 5530401A14Rik, Abhd14b, Sstr1, Eya4, 1700001F09Rik, Klhl40, Gm8179, Cacnb3, Aspa, Tnfrsf8, Nipal2, 4930519F16Rik, Ascl1, Mug2,
E330018M18Rik, Rmdn2, Tmem132d, Fam135b, Mmp16, Ptpn3, Pign, Myh1, Or11g2, Galnt15, Plscr2, 4833422M21Rik, 1700034E13Rik, Kcnk3, Krt27, Scgb2b20, Adhfe1, Ndufa3, Sytl4, A130042O14Rik, Oosp1, Cep83os, Ttc39d, Aqp7, Spatc1l,
2810428J06Rik, Micall1, Serpina4-ps1, Asb16, Rnls, Snph, Zp1, Hoxa13, Dok5, Mrgpra3, Or4c107, Ano1, Cyp2d13, Mdh1b, Inpp4b, Capstert, Gjb4, Cdhr4, Yipf7, Ppnr, Pcdh10, 2810474C18Rik, 1700016G22Rik, Or4n4, Baalc,
Lemd3, Chil6, Pyroxd2, Serpinb6b, Adgre1, Rbm12b1, 5830453K13Rik, Ly86, Gm5577, Mlana, Or7g21, Vcan, Mgam, Mcpt2, Hoxc8, Chrna10, Sla2, 1700012B07Rik, Rnf150, Cd151, Kcnh1, Iglc3, Slc45a1, BC022960, Abcc3,
Egfbp2, Tacr3, Pfkfb2, Cux2, Alyreffm1, Or56b1, Pigt, Nr1i3, Hydin, 4930562F07Rik, Ssmem1, 9330184L24Rik, Rfx3, Fcer1a, Sbpl, H2-M10.5, Or1m1, Gabbr2, Rara, Pard3, Fancd2os, Foxf2, Smim18, Foxp3, Slamf6,
Tmem74, Clec4a2, Cmklr2, Gm19522, Plekhg3, Or10g7, Or7d9, Pspn, Sox10, Or4s2b, Cmah, Apol10b, B230219D22Rik, Prl7c1, Ptprh, Or8g54, Pla2g12b, 4930557B21Rik, Ceacam20, Capza3, Ceacam19, Akp3, Bsn, Samd5, Prss39,
Abcb5, Gmip, Gm9927, Il36a, Pcdhga7, Zfp455, Apc2, Sp8, Scnn1b, Ahsa2, Cyp2d34, Hoxb8, Extl1, Zfy1, Prdm6, 1110003F10Rik, Pde11a, Trpc1, 1500010C09Rik, Cga, Pcdhb5, Tbc1d24, Snhg14, Abl2, Pcdhb6,
Septin14, Dsc1, Kif16b, Vmn1r78, Slc2a12, Mmp13, 2010308F09Rik, Adam1a, 4930448F12Rik, Map1b, Ncmap, Or1e21, Tmsb15a, Cd52, Sun5, Ncf4, Or6c211, Spmap1, Rflnb, Crybb2, Tle2, Usf3, Or4c12b, Fhl3, Or14c41,
Lrmda, Ccnk, Eml6, Ptprb, Paqr3, Blcap, Chit1, Kif12, Meox1, Sh3rf2, Vmn1r56, Il13, Pax4, Runx2, Clcnkb, Prm2, Or4k52, 1700013H16Rik, Creg2, Or51e1, Myo1e, Drc7, 4930470F04Rik, Bmp10, Slc15a2,
Ccl3, Nkx1-2, Zbtb42, Gnb3, Fxyd7, C030009O12Rik, Cfap91, Cldn14, Ropn1l, Mmgt2, Or8k27, Or5t16, 3300002I08Rik, Mnx1, 9530039L23Rik, Tmem86b, Slc14a1, Lce1g, Scml4, C530036F05Rik, 4930402K13Rik, Or10c1, Edn3, Alox12e, Zfp260,
Slc24a3, Cfap107, Or52k2, Akr1c12, Dio2, 3110035C09Rik, C5ar1, Klhl6, D030074K08Rik, 1700014D06Rik, H2bc21, Defa31, Or52ad1, Ncf2, Cyp27b1, Gm10825, Fgl2, S100a8, Dkk2, Mc4r, Cited1, Gimap5, Or8b50, 4930500F04Rik, Slc68a2,
Fcrl5, Cxcl1, Tubg2, Anxa9, Rbm43, Psg23, Chrna2, Adam10, Cryaa, Farp2, Eqtn, E130118H10Rik, Il19, Tlr5, Icos, Saa2, 2310001K24Rik, Hcfc2, Abcg3, Ifit1bl1, Apbb1ip, Zfp334, Fzd3, Or4c3, Klra15,
Igfn1, Arhgap15, Or52i2, Nhlh1, Coro6, C130074G19Rik, Rorc, Zfp810, Snx33, Klf1, Xpnpep3, Kcnmb4os1, 4921515G04Rik, Tatdn3, Gramd1c, Ttc36, Pom121, Or4f14b, Mical2, Cntn6, Nav3, Terb2, Mafb, Cobll1, Chrm5,
Zfp612, Slc17a6, Lipc, Or10ak16, Ankrd33, Vsir, Mrps18a, Fam180a, Slc5a3, Or13p3, Onecut2, Mgat5, Prb1b, Bbof1, Frzb, Clec7a, Or6b3, Elf5, Mrgpra4, Zfp696, Or8k25, Astl, St8sia6, 5930427J20Rik, Sparcl1,
Or1j17, Gpr146, Ly6d, Neto1, Bsnd, Vgll1, Ceacam12, Ngef, Duox1, Or1n2, Nkx2-5, Or13c7c, Lipn, AF366264, 1700018B24Rik, Hoxd9, Wfikkn1, Ercc6, Slc25a45, Gbgt1, Ftmt, Acot3, Prss29, 1700019M22Rik, Gdpd2,
Ticam2, Or8g2b, Fos, F13a1, 4933413I22Rik, Gm29679, Tssk5, Itga7, Dchs1, Prdm11, Pcdh8, Cyp2b13, Tmod4, Commd3, Pfpl, Pde6h, Spmip10, Chgb, Gvin4, Slc16a12, Spinkl, Tmprss6, B3gnt3, Tspan9, Scrt1,
Vmn1r235, Spink12, Kng1, Ang4, N4bp2l1, Zbtb21, Or10s1, Dennd5b, Oscar, Kcnh5, Angptl8, Ifit2, Zfp36l2, Klk10, Gabrg3, C2cd2l, Arhgap25, Gtf2a1l, Hoatz, Kir3dl2, Clcn6, Cfhr4, 4933436I01Rik, Cacna1c, Paqr8,
Spta1, Or4c103, Liat1, Mir124a-1hg, Macroh2a1, 2900006A17Rik, Npsr1, Serpinc1, Dhdh, Gab2, Saa3, Slc6a13, Nherf4, 5430434G16Rik, 9330159N22Rik, Zfp597, Or52e8b, Ulbp1, D5Ertd579e, Slco1a4, Hdgfl1, Plek, Drd3, Or52ab4, Pigb,
Fcrl1, 2900064F13Rik, Cyp2c23, Tnni1, Slc12a3, Rem2, A230065N10Rik, Fbp2, Fabp9, Pygo1, Pf4, Orai2, Pirb, Havcr1, Retn, Bpi, 1810019N24Rik, Egr2, 9530076L18, Lrp6, BC051019, Mep1b, Edil3, Ankrd48, Hfe,
A030012G06Rik, Lipk, Bdkrb2, 1700022A21Rik, Bmp2, Or7g29, Hmga2-ps1, C4bp-ps1, 4930511A02Rik, Ppp1r3d, Abtb3, Il18, Spata18, Pabpc6, Edn1, Elk4, Neurl3, 4933402J10Rik, Kcnv1, Gpr155, Retnla, Prkg2, Cyp2b23, Slc36a3, Ubxn11,
Nek5, Hbb-bh1, Wnk4, Cdc42ep2, Acsm5, Stx1a, Naip1, Mss51, A130022F02Rik, Icam2, Gm5111, Col19a1, Ackr5, Ly6h, Hspa12b, Cyp4a14, Tcaf1, Nt5c1b, LOC100505027, Myo15a, 1700013G24Rik, 1810027L02Rik, Cyp4f18, Il20ra, Hoxa6,
Nrk, Trim62, Dcaf6, Abca5, Mttp, Dll1, Chdh, 2410024N13Rik, 1700012A03Rik, Dennd1a, Shc3, P2rx5, Rtl5, Adamtsl3, Sgcd, Rp1, Pdzd2, Kcnn3, Or10q12, Riiad1, Or9s27, Fscn2, Fat4, Hid1, Awat2,
Pitx1, 9530036O11Rik, Lce1l, Gkn3, Col10a1, Entpd1, Spata17, Vmn2r89, Gsdmc2, Tmprss4, 4933428M09Rik, Meox2, Enam, Dpep1, Cops9, Trgv2, Pik3cg, 4930563E22Rik, Eda, 4930433N12Rik, Klk1b24, Atoh1, Cd177, Adh1, Ngf,
Tsku, Or1j12, C8b, Pde4d, Arsb, Spata31g1, Atosa, Ovch2, Arhgap33, Lum, A930010G16Rik, Spindoc, Or52u1, Klb, Il15ra, Kcnq1ot1, Or10aa1, Or1j18, Macc1, Rab5b, Phlpp1, Cd72, 4631423B10Rik, Ankrd61, Aspn,
Svs6, Bean1, Or5b104, Defb6, Il17f, Bhmt, Cldn34b2, Slc22a21, Or1f12, Ptchd3, Plac1, Dcx, Tfpi2, Slc24a4, Ikbke, Card11, Zeb2, Tmed11, Macf1, Nts, Npr3, Ccrl2, Bpifa5, Niban3, Sncb,
Tcrb-J, Cldn18, Clec2i, Rerg, Gata3os, S100b, Clec1b, Ism1, Tha1, Cdk5r1, Spata1, Fcgr1, Hrct1, Stab1, Rcvrn, Or10j7, Scnn1a, 1700020A23Rik, Hoxb3, Apol7c, Unc79, Angptl7, Sh2d2a, Or8b48, 4930570B17Rik,
Prkcq, Cdh10, Csf3r, Mcf2, Ripply3, Ptprt, Gm16499, Mir99ahg, Ifi27l2b, BC034090, Nlrp4c, 9930024M15Rik, Plppr2, Cbfa2t3, Scd3, Cd3g, Cysltr1, Or8d23, Tnnt3, Dgkg, Osr2, Or5p68, Ppargc1a, Mtnr1b, Adamts7,
Spata2l, Lix1, Masp2, Scart1, Selenov, Mcub, Adrb2, Defb5, Speer4f1, Nsd1, Hpgd, Or52r1c, Tpbpa, Rab39b, Ccl4, Scg2, Ankrd55, Ankrd50, Tigd5, Pou2af1, L1cam, Gprin1, Tlr4, Tox, Ephx4,
9530059O14Rik, Nfam1, Sult1c2, Cyp4a12b, Hoxd1, Itga10, Snai1, Nkain2, Gm5134, Lipf, Or8b1d, Adora1, H1f6, Prph2, 4633401B06Rik, Gm20758, Slc25a29, Hs3st3a1, Lat2, Antxrl, Tekt5, Ear10, Hbb-y, Krt6a, Zfand4,
Upk2, Cbx8, Elfn2, Or13p5, Arhgap10, Itih3, B130016D09Rik, Plppr4, Sema3a, Ptrh1, Aoc1, Or2b28, Usp40, Slc37a2, Tmem190, Smtnl1, Rmrp, Hspb6, Gbp8, Ltv1, Pou6f2, Glipr1, Krt23, Amh, Mhrt,
Semp2l2b, 2210409D07Rik, Amy2a5, Nr1d1, Sag, Crebrf, Pramel39-ps, Or4f57, Slc29a3, Tbx18, Ifi44l, Kcnu1, 2310067E19Rik, Sult3a1, Zfp59, Sycp1-ps1, Hivep2, Clps, 1700019A02Rik, Pou3f2, 5730575I04Rik, Phyhipl, Ssh2, Pou2f3, Cep295nl,
Prss42, Serpina10, Or2av9, Irf2, Sult5a1, Msr1, Lims1, Cfap184, Ccdc7b, Ly6f, Acot6, Abhd18, Dram1, Or51ah3, Rasgrp1, Dlx5, Tac2, Or2ag15, Hhatl, Abi3bp, Zfp781a, Nsa2, Pik3r5, Mast4, Gm16485,
Hspa1l, Cfap157, Gpr137c, D430022A14Rik, Fundc2b, Klf17, Bmp5, Kremen1, Lta, Fosb, Ffar2, Gpc6, C3ar1, Tspyl5, Slc2a6, Nrxn1, Mpzl3, Apba2, Casp1, Slc28a2, Aim2, Rspo4, Ampd1, Sprr1a, Tlr8,
Grap, Aif1, Lepr, 9230116L04Rik, Amigo2, Or5b117, Or4f6, 5330431K02Rik, Itgax, Loxl4, Cox8c, Ncf1, Bmp8a, Gcnt1, Gm5142, 1700120K04Rik, Zfp383, Siglece, Tfap2b, Alox8, Ramp1, Or5b102, A030005K14Rik, Kcna3, Kcnq4,
Ttll11, Or4c116, Lcp2, Gbp4, Ntrk1, Adamts12, Sox5, Or10p21, Inhbe, Slc36a4, Glyctk, Glrb, Ssh3, Agr2, Samd9l, Yod1, Tmod1, Pth, Ssxb1, Zfp54, Or52z12, Irf4, Creb5, Adh6a, Arrdc5,
Sntb1, Wnt4, Ces2c, Ptprq, Il9, Sema4g, 5430439C14Rik, Tgfbr3, Tmem63c, Cyp46a1, Ldhd, A230107O07Rik, L3mbtl4, Trim29, E130119H09Rik, Cacna1g, 6720422M22Rik, Cyp4a10, 4930518J21Rik, A330106F07Rik, 1700061I17Rik, Epgn, Itpripl2, 1700129C05Rik, Psg19,
Tgm5, Trpm8, 5430440P10Rik, Gkn1, 5830490A04Rik, 1700121L16Rik, Ntsr2, Coch, Dok7, Xlr3c, Ficd, Adamtsl2, Or8b12i, Sp140l2, Mfap5, A730054J21Rik, Gm9914, Arhgef40, C1ql1, C1qtnf3, Slc33a1, Ltf, Shisa5, Krtap3-3, Disp3,
Krtap1-5, Prima1, Rgs5, Tram1l1, Zfhx2os, Eid3, Kcnk10, Or7g18, 4833414E09Rik, 6330407A03Rik, Or3a1b, Galnt13, Col13a1, Fcer1g, Amigo3, 6230424C14Rik, Tex35, Dvl3, Fn3krp, Ppp4r1l-ps, Or4d6, Adamtsl4, Cd8b1, Eda2r, Neu2,
Ern2, Scgb3a2, Prl, 2210011G09Rik, Rap2a, Stfa3, Zmynd10, E330013P04Rik, Nfatc2, Pigw, Traf3ip3, Rgs1, Tmprss11d, Tnfsf9, Zbtb26, Dusp21, Pcdh9, Fcho2, Or8k38, Ms4a8a, Actbl2, Agpat1, Fv1, Vmn1r172, Or1b1,
Baiap3, Adcyap1r1, Adam12, Klhl1, Trim10, 4930407I10Rik, Acot11, Phex, 2300002M23Rik, Akr1c19, Srpx2, Pdc, Myocd, Mybl1, Oprk1, Cpeb3, Myoz1, Lgals4, Cimip1, Fhl4, Erc2, Cyp2b19, Hoxb1, Ttc29, 9430018C23Rik,
Tbx20, Or7a41, Tbc1d4, Zfp316, Grm2, Hbq1a, Zkscan8, Kansl1l, Htr1d, Tnnt2, Hivep1, Or1e17, St3gal6, 4933406P04Rik, Vamp8, Zfp354c, Atp2b1, Kcnt2, Cyp2f2, Rtn4rl2, Or2b4, Rpe65, 5730453C05Rik, Bfsp2, Agtr1a,
Fam13a, Thrsp, Mamdc2, Kirrel3, Rnf227, Lhx2, Bcl2l15, C030046M01Rik, Pax2, Apoa5, Or5m10b, Or1e33, Adam11, Amy1, Ltb4r1, Prr30, Fcgr4, Cacna2d3, Tmed3, Usp17la, Dnah9, Igf1, Gbf1, Dnai3, Or7c70,
Prodh2, Per3, Or5h22, Ankrd44, Cd4, Slc25a18, Dhrs9, Gpr132, Bcl11a, Ror1, Prkch, Btg4, Or7g16, Myo3b, Hrh4, Atp8b5, Synj1, Krt15, Or51f23b, Cfap141, Ptprm, Rab40b, Gse1, Shc4, 4933440N22Rik,
Plg, Akap6, Adcy4, Siglecg, Eya2, Ptchd4, Klre1, Gpld1, Allc, Esam, Upb1, Kcnk7, Fhit, Kcnd1, Cd300lf, Sema4b, Nlrp5, Avpr1a, Dach2, Crygd, Tnfaip8l2, 1810010H24Rik, Napb, Mr1, Stap1,
Mbnl3, Orm3, D230038C21, Slc22a4, Clec14a, Lyst, Ccl20, Nipal4, Ccer1, Il16, 1700010B13Rik, Ap5z1, Chst5, Hoxb5, Lce1i, Togaram2, Sdr42e1, Apcs, Atp9b, Ankrd33b, Pi4kb, Ebf1, Clec2l, Atp1b2, Dsc2,
4930550C14Rik, Aoc3, Fut1, Ano6, Matcap2, Tnfaip6, Adra1a, Uvssa, Qng1, Vmn1r41, Alx3, Sh3tc2, Naip2, Hbb-b1, Rbm44, Or2r2, Tmem260, Asb5, Or5d36, Mpeg1, Epsti1, Zfyve28, Serpinb9e, Tnfsf12, Tbx1,
Hoxc13, Plxna4, Aanat, Kcnj8, Cytip, Ms4a7, Gfra2, Cbx4, Add2, Bace2, Ggt5, Tbck

Genes that go down (606):
1700084J12Rik, 2010320H13Rik, 2310043M15Rik, 2510002D24Rik, 2810001G20Rik, 5031439G07Rik, Aatk, Abcb7, Abcc4, Abhd14a, Abraxas2, Acot10, Acot9, Actr1b, Actr8, Adar, Adnp, Agk, Aifm1, Aifm2, Ak2, Akap1, Alkbh3, Alyreffm10, Ankrd10,
Ankrd13a, Ankrd27, Ankrd40, Anp32e, Ap3m1, Ap3s2, Aqp11, Arcn1, Arf1, Arf4, Arf6, Arfrp1, Arhgap27, Arih2, Arl15, Arl5c, Arl6ip6, Armc8, Arpc5, Ash2l, Atf7ip2, Atp13a3, Atp2a2, Atp6v1c1, Aunip,
Aven, AW209491, Babam1, Bag4, Bambi, Bax, Bcat1, Bcl7b, Bid, Birc3, Bkgd, Bloc1s3, Bmerb1, Bpgm, Brap, Brd2, Camk2b, Cap1, Capza1, Carm1, Catsperz, Ccdc14, Ccdc66, Ccdc71, Ccdc85a,
Ccdc88c, Ccnt1, Cct2, Cct6a, Cd276, Cdc23, Cdc42bpg, Cdc73, Cdca4, Cdh3, Cdk7, Cdk9, Cdyl, Celf1, Cenpo, Cenpp, Cep44, Cep78, Cep97, Chchd2l2, Chka, Chmp3, Chn1, Chtop, Cilp2,
Cirsr, Clgn, Clk2, Cln8, Clp1, Clstn1, Cnn3, Cnnm3, Cnot10, Cnot11, Cnot7, Cnot8, Cnot9, Cnst, Cog7, Commd10, Coprs, Cops7b, Cpa2, Crabp1, Crbn, Cripto, Crlf3, Cse1l, Ctbp2,
Ctnnal1, Cttn, Cul4a, Cwc25, Dab1, Dbf4, Dcaf1, Dclre1b, Dclre1c, Ddhd1, Dedd, Dffa, Dhcr7, Dhodh, Dhrs4, Dlst, Dnaaf10, Dnaaf5, Dnaja2, Dnaja3, Dnajc21, Dnajc28, Dnajc8, Dpysl5, Dr1,
Drg1, Dtd2, Dus4l, Dvl1, Dyrk1a, Ebag9, Echs1, Eed, Eef1a1, Ehbp1, Eif1ad, Eif2a, Eif2d, Eif2s1, Eif2s3x, Eif4enif1, Eif5a, Elp2, Engase, Enoph1, Ensa, Entpd5, Epb41l2, Epcam, Epor,
Ercc8, Eri2, Eri3, Ermard, Etf1, Exosc2, Fam135a, Fam149b, Fam178b, Fam220a, Fam53a, Fam72a, Fancd2, Fastkd1, Faxc, Fbxo15, Fgd2, Fgf15, Fhod3, Fkbp5, Fnbp1, Fnbp4, Foxred1, Fpgs, Fus,
Gabpb1, Gar1, Gca, Gemin2, Gemin6, Ghitm, Gid8, Glmn, Glrx2, Gltp, Gm5458, Gm6548, Gmds, Gmps, Gna14, Gnb1, Gng3, Gnl3, Gnl3l, Golga7, Gpbp1l1, Gpn2, Gpt2, Grk2, Gtf2a1,
Gtf2h2, Gtf2h3, Gtpbp10, Guf1, H6pd, Hace1, Haus2, Hbs1l, Hdac1, Hdac3, Hdhd5, Heatr3, Hmgcs1, Hpdl, Hps3, Hsd17b12, Hspa9, Idh1, Idh3a, Idi1, Ift52, Ildr1, Ilkap, Impa2, Inpp5e,
Insig1, Ints10, Ipo11, Ipo9, Iws1, Jak3, Kars1, Kbtbd3, Kctd20, Kctd3, Kctd5, Kdm2b, Kdm4a, Kif7, Kifbp, Klf16, Kmt5b, L3mbtl2, Larp1, Lbh, Lgi2, Lima1, Lonp2, Lonrf3, Lrch4,
Lrrc8c, Lsm14a, Lsm2, Lta4h, Mak16, Malt1, Map7d2, Mapk8ip1, Mapkapk5, Marcksl1, Mat2b, Mcam, Mccc2, Mcm9, Mcu, Med22, Mepce, Mettl2, Mettl25b, Mif4gd, Mis18bp1, Mllt10, Mmadhc, Mms22l, Moap1,
Morc3, Morf4l1, Mrm2, Mrpl15, Mrpl37, Mrpl44, Mrps16, Mrps23, Msantd3, Mta2, Mtbp, Mterf1b, Mthfd1, Mthfd1l, Mtmr14, Mtmr9, Mup6, Mysm1, Naa25, Naa35, Nadk2, Napepld, Nars2, Nbr1, Ncbp1,
Ncbp3, Ncoa4, Ndc80, Ndel1, Ndufb11b, Nectin3, Nek2, Net1, Nf2, Nfx1, Niban1, Nipsnap1, Nmd3, Nme7, Nnat, Noa1, Nob1, Nol10, Nol9, Npl, Nptx2, Nrg1, Nsmce3, Nt5dc2, Nup133,
Nup205, Nup37, Nup58, Nxf1, Odc1, Ogdhl, Orc2, Osbpl9, Ovca2, Paics, Paip2, Paip2b, Pard6b, Parl, Parp1, Parp2, Particl, Pccb, Pcgf6, Pcid2, Pcna, Pdap1, Pde12, Pde7a, Pde9a,
Pdpn, Pex10, Pfdn2, Pgap3, Pgp, Phc1, Phospho2, Pias2, Pisd, Pithd1, Platr10, Plcb3, Plekhg4, Plk4, Plpp2, Pnp, Pnpo, Pola2, Polr3g, Pomc, Pop4, Ppfia1, Ppie, Ppm1a, Ppp1cc,
Ppp1r14d, Ppp1r8, Ppp6r2, Pramel12, Prkn, Prmt1, Prpf19, Prps1, Prr5, Psmd2, Psmd5, Pstk, Pstpip1, Ptpn23, Pus1, Pus10, R3hdm4, Rab1a, Rab27a, Racgap1, Rad1, Rars1, Rbbp4, Rbm7, Rbm8a,
Rcc1, Rcl1, Rer1, Rfc3, Rgs14, Rhobtb3, Ring1, Rmc1, Rmdn3, Rnaseh1, Rnd2, Rnf115, Rnf13, Rnf146, Rnf19b, Rnf220, Rnf25, Rnf34, Rnf8, Rps6ka3, Rragb, Rwdd2a, Rwdd2b, Sae1, Sall1,
Samd4b, Sap30, Schip1, Sdha, Sdhaf3, Sdhb, Sec14l2, Senp3, Sephs2, Septin1, Serpini1, Setdb1, Sh2b2, Shfl, Shisa8, Shmt1, Shq1, Siah1b, Sin3a, Ska3, Slain1, Slc13a4, Slc20a2, Slc25a20, Slc35a1,
Slc3a2, Slc72a1, Slc7a3, Smc3, Smu1, Snapc1, Snapin, Snip1, Snx10, Snx2, Snx9, Sod2, Spata31d1a, Spats2, Spg21, Spock2, Srsf4, Ssr1, St13, St6galnac6, Stard5, Stk11ip, Stmn1, Stx3, Suclg2,
Suds3, Sumf2, Sumo2, Sumo3, Surf6, Suv39h2, Tada2a, Taf1b, Taf6, Tapt1, Tasp1, Tbc1d1, Tbc1d15, Tbce, Tbp, Tcea1, Tcerg1, Tctn3, Tefm, Terf1, Terf2ip, Tert, Tet2, Tex10, Tgif1,
Thumpd3, Tigar, Tlcd3a, Tm9sf1, Tmed2, Tmed9, Tmem17, Tmem231, Tmx2, Tnpo2, Tomm20, Topbp1, Tox4, Tprn, Trappc11, Trappc3, Trappc5, Trappc6a, Trim13, Trim27, Trmt5, Trp53rka, Tsfm, Tspoap1, Ttc1,
Ttc39b, Ttk, Ttll1, Ttll4, Tub, Tubgcp4, U2af1, Uba1, Ubac2, Ube2d3, Ube2g2, Ube2j2, Ube2z, Ubqln1, Uchl3, Uchl4, Ufl1, Urb2, Usb1, Uso1, Usp14, Usp31, Usp37, Vasp, Vat1l,
Vdac1, Vkorc1l1, Vma22, Vmp1, Vps26b, Vrk1, Vrk2, Vsig10, Vstm2l, Vti1a, Wdr45b, Wdr5, Wdr82, Wrnip1, Xrcc2, Xxylt1, Yae1d1, Yrdc, Zbtb12, Zbtb8a, Zfp263, Zfp27, Zfp507, Zfp609, Zfp640,
Zfp69, Zfp7, Zfp706, Zfp870, Zmynd19, Znrf2
